Organism: Homo sapiens
Source: Enrichr library LINCS L1000 Chem Pert Consensus Sigs
Set type: genes differentially expressed after treatment with a drug or compound
Resource: https://maayanlab.cloud/sigcom-lincs/#/Download

Up-regulated or higher (239):
IGFBP6, ITGA5, DUSP14, DDA1, WDR47, TRIM8, LARP6, SEC62, TIMP1, EFHD2, PCGF1, TAGLN3, TEX10, ITGAV, COTL1, NUPR1, CCNB2, PROM1, NOP56, SLC31A2, SCYL3, RAD23B, LANCL2, PPP1R15A, TMEM158,
CXCL9, HBEGF, KRAS, PRNP, TOB2, CEBPB, PHLDA2, SCG5, ARPC5L, CEBPG, SMAGP, ANXA1, CLEC7A, CXCL13, PTPRE, USP3, SEC61B, EPB41L4B, VDR, AVEN, HSPBAP1, ZFP36, UBE2S, HOMER2, GFPT2,
C2CD2L, ZBTB38, LMO4, BSPRY, CTTN, TMEM268, HOMER3, BIK, DNAJC7, STEAP1, EGR3, MYB, EGR1, HSPA6, MMP9, AHNAK, NPC2, TRIM36, EIF5A, PPM1D, RIPK2, NR4A2, MMP1, MT1X, VEGFA,
VCAN, HMOX1, IFRD1, CAPN2, COL6A2, EIF1AX, THAP10, STC2, LSM5, LGALS3, CD44, CHAC1, TXNL4B, MSX1, CKS2, PARM1, ZBTB43, ACOT9, LIF, NRIP3, RUFY3, PDGFA, DNAJC2, RELB, CLEC11A,
TAC1, MCL1, SERPINF1, BUD31, TLR4, ASNS, STK39, CST3, CCN1, NOP16, EGR4, CCNL1, RGS16, FOSB, FOSL1, ABCA12, IER5, CDKN1A, S100A10, CXCL8, EPCAM, APOBEC3B, WSB2, TNFAIP6, SAT1,
FYB1, PLEK2, CRISPLD2, RGS10, PPIF, JUNB, TRIB1, REEP1, CYP1B1, MPO, CCL19, HOXC6, C5AR1, MRPL23, ATF3, EIF5, UGDH, BTG2, ANP32B, FGF13, TM9SF3, NFAT5, PCLAF, FOXD1, MMP3,
CHORDC1, TNFAIP3, SEC61G, NR1H2, TGFBI, SLC35D2, PRPF4, KLHL21, FGL2, KCMF1, TPBG, NR4A1, GAL, DNAJB1, SERPINB2, HERPUD1, GADD45B, RAB31, DUSP5, INHBA, TXN, MT1F, ARC, BRD2, FOS,
CILP, PLAUR, ASPN, AKAP8L, TUBB6, MCTP1, IER2, BAG3, MLLT11, HLA-DQA1, PTPRN2, KLF10, MAPK13, TWF1, GLB1L2, TUFT1, DEGS1, R3HDM4, NSMAF, BCL2L1, DDX39A, PHLDA1, EPS8, ALDH1A3, NEFM,
JUN, THBS4, MAP4K4, KLF4, SMOX, MICAL2, SPOCK1, DKK1, DDIT4, GEM, NANS, NUP58, FHL2, TNFRSF12A, ARL4A, IL11, FASTKD5, RNASE6, SLC35F2, ODC1, FTH1, TPSB2, HSPA1A, MYL6B, EGR2,
GADD45A, TENT5C, TPSAB1, DDIT3, SLC36A1, FAM131A, SLC25A38, EXOSC4, GNAQ, HECA, SMURF2, SLC35D1, NKX3-1, DEF8

Down-regulated or lower (248):
ABCB6, ACSF2, ADAR, ADARB1, ADGRG6, ADH1B, ADIRF, ADRB2, AGT, AGTR1, AIDA, AKR7A2, AKR7A3, ALB, ALDH1L1, ALDH3A2, ALDH4A1, ALDOB, ALOX5, ANG, ANOS1, APOBEC3G, AQP1, AQP3, ARHGEF12,
ARNT2, ASS1, ATRX, AUTS2, AZGP1, B4GAT1, BBOX1, BHMT, BST2, CALD1, CAPN3, CAST, CAT, CAVIN2, CCNF, CD40, CD59, CDKN2A, CEACAM1, CEACAM6, CFB, CFI, CLCA4, COL4A5, COL4A6,
COL5A1, COL8A1, CP, CPB2, CPS1, CX3CL1, CXADR, CYB5A, CYFIP2, CYP3A5, DAAM2, DAPK1, DCXR, DDX60, DHCR24, DHRS1, DMD, DUOX2, E2F2, ECHDC3, EFEMP1, EFHD1, EHD3, EIF1AY, ENPP2,
EXTL2, FBLN1, FGFR2, FGFR3, FGG, FKBP1B, FMO2, FTO, GABRP, GAS1, GATM, GBP1, GCHFR, GJA1, GNA15, GPC3, GPER1, GPM6B, GSPT2, GSTA4, GSTM1, GSTM2, GSTM3, HERC5, HERC6,
HIBCH, HMG20B, HMGN3, HNMT, HPGD, IDH1, IFI16, IFI44, IFI44L, IFIH1, IFIT1, IFIT2, IFIT3, IFITM1, IFITM2, IFITM3, IGFBP2, INA, ISG15, IVNS1ABP, JCHAIN, KAZN, KDM5D, KRT13, KRT15,
KRT17, KRT19, KRT7, L1CAM, LAMP3, LEPR, LGALS3BP, LIPA, LPAR6, LPCAT1, LPL, LUM, LY6E, MAL, MAP2K6, MAST4, MCAM, MEIS2, MID1, MMD, MME, MSMO1, MX1, MX2, MYH10,
NEDD9, NFIB, NHERF1, NR2F1, OAS1, OAS2, OAS3, OASL, OLFM1, OLFM4, PAH, PCK1, PDGFD, PDZK1, PDZRN3, PEG10, PGRMC2, PIEZO2, PIP4K2B, PJA1, PLAT, PLCG2, PLSCR4, PPL, PPP1R3C,
PSCA, PSMB9, PSMD10, PTGIS, PURA, RARRES2, RBP4, RECK, RIPK4, RNF128, RPL39L, RPS4Y1, RSAD2, RTP4, S100A8, S100A9, SATB1, SCGB1D2, SCGB2A2, SELENBP1, SELENOP, SERPINA6, SFRP1, SGCE, SHMT1,
SLC14A1, SLC1A1, SLC27A3, SLC2A10, SLC35E2B, SLC39A6, SLC6A14, SLPI, SORBS2, SORL1, SOSTDC1, SP110, SPINK1, ST6GAL1, STAT3, STOM, STUB1, SYNM, TACSTD2, TCIM, TF, TGFBR3, TGM2, TIAM1, TKTL1,
TMEM14A, TMEM47, TMEM50B, TMSB15A, TMT1A, TNFSF10, TNS3, TOP2A, TPD52, TRAM1, TRIB2, TRIM22, TRIM29, TST, TTC3, TUBA1A, USP18, VDAC1, WFDC1, WNT5A, XAF1, ZMYM3, ZNF185

Gene set: Ro-106-9920
